Organism: Mus musculus (genes given as human orthologs)
Source: ChEA3 benchmark signatures
Content: genes that go up after a single transcription factor is knocked out, knocked down or overexpressed (GEO study)

Genes (243):
RBM47, EMB, GSR, KCNK1, PLPPR4, CANX, SEC23A, SLC39A12, NMNAT2, LDHB, KRT8, BSG, TCN2, ALKBH5, CUL4B, MIMS2, PFKM, OGDH, JUP, ZIC1, LRRC8A, PRPF8, PRELP, GCH1, DYNC1I2,
ANKRD50, PPP2R2B, GNB1, WDR7, TSLIG3B, SLC2A1, ENO1, TKT, NFE2L1, STARD13, MYRIP, TPBG, SPATS2, CKB, NAF1, KPNB1, CDKN1B, OTUD1, ATP1B2, SIPA1L2, VDAC1, QRICH1, CHMP4B, SOSTDC1, IGFBP2,
PDK4, FURIN, PBXIP1, UPF1, PRKACA, GUCY1A1, KCNE2, FAT1, A2M, PTGFRN, HK2, TUBA1B, RBPMS2, SLC2A12, PSAP, PPP1R1B, GPRASP3, TECR, DDB1, GAA, NAP1L4, VAT1L, GNAI2, SMIM1, MFRP,
SLC4A5, HTR2C, PDE6B, PGRMC2, IGFBP7, ACADSB, PRR32, WDR48, MFAP4, ACO2, MRFAP1, OPCML, PCOLCE, FXYD1, AQP1, F5, ITPR1, KRT18, PPP2R1A, ATP1B1, SLC4A10, JCHAIN, CACNA2D3, SLCO1C1, CFL1,
BAHD1, PSMD3, VWF, ELOVL7, HSPA4, GATA2, SLC6A11, MPP3, AGGF1, WASF1, CCDC157, IGF2, SLC12A2, TRIM32, RTN4RL1, SQSTM1, AP1B1, IDH3A, SLC4A2, RAB3GAP1, FEZ2, PCBP1, ADAMTS1, ARID1B, PLTP,
NHERF1, CARTPT, CHGA, STRIP2, MYOG, DLK1, PIGQ, OSBP, VTN, SMG7, HNRNPH2, NR1I4, SLC13A4, VCP, HSP90B1, HNRNPU, RPA1, SOS2, PARG, PLS3, NCDN, KL, PAQR9, DHRS1, TMEM98,
HEATR3, ITGB8, PADI2, TPI1, PGK1, STEAP1, LRATD2, PDPN, ACE, GSTA4, GLYCAM1, PGD, TBC1D9, MT2A, SPINT2, SLC16A2, ZIC2, SGMS2, GAPDH, HSPH1, SPTAN1, PRPF19, TGFBR3, SLC22A17, EIF3C,
TGFB2, SV2B, MTHFD1, ATP1A1, RAB5C, WBP2, ARRDC3, YBX3, USP11, MEST, PDCD4, RIPK4, SNX17, ATP5F1D, ARL6IP1, CAPNS1, ZBTB18, APLP2, SLC31A1, TMEM47, CLIC6, ENPP2, AK7, CTBP1, DLG3,
PCBP2, F2RL1, PDXP, MAOB, DDIT4, OAZ1, LSM14B, WDR82, FKBP2, FOLR1, GM2A, PHLPP1, SLC3A1, PRRC2B, ANP32E, TLE5, UBC, HSPB6, GPM6A, HNRNPA0, CALR, WWC1, FBXO11, KCNJ13, GPRASP2,
SOWAHC, COL8A2, PRLR, SLC35E3, TNPO1, TSPYL4, SULF1, DSTN, EZR, VAMP2, CYB561, RAB3A, GALM, LRP10, GOT1, SYT9, TSPAN33, IK

Experiment: NEUROD1 KO MOUSE GSE35396 CREEDSID GENE 3089 UP
